Organism: Homo sapiens
Source: Harmonizome dataset Tahoe Therapeutics Tahoe 100M Perturbation Atlas
Set type: drug perturbation
Association: gene-drug perturbation associations by differential expression of gene following drug perturbation
Measurement: gene expression by RNA-seq

Increased expression (100):
- NAMPT (nicotinamide phosphoribosyltransferase)
- TMEM165 (transmembrane protein 165)
- RBPJ (recombination signal binding protein for immunoglobulin kappa J region)
- ADAM17 (ADAM metallopeptidase domain 17)
- KMT2E (lysine methyltransferase 2E (inactive))
- CES1 (carboxylesterase 1)
- TXNRD1 (thioredoxin reductase 1)
- RICTOR (RPTOR independent companion of MTOR complex 2)
- PTGS2 (prostaglandin-endoperoxide synthase 2)
- SPAG9 (sperm associated antigen 9)
- MKI67 (marker of proliferation Ki-67)
- RNF145 (ring finger protein 145)
- TSC22D2 (TSC22 domain family member 2)
- TOP1 (DNA topoisomerase I)
- HNRNPU (heterogeneous nuclear ribonucleoprotein U)
- ATP13A3 (ATPase 13A3)
- PUM2 (pumilio RNA binding family member 2)
- ARGLU1 (arginine and glutamate rich 1)
- ANXA5 (annexin A5)
- CPEB2 (cytoplasmic polyadenylation element binding protein 2)
- NPTN (neuroplastin)
- TPD52 (tumor protein D52)
- SOD2 (superoxide dismutase 2)
- KDM2A (lysine demethylase 2A)
- DENND4A (DENN domain containing 4A)
- UBE2D3 (ubiquitin conjugating enzyme E2 D3)
- ARID2 (AT-rich interaction domain 2)
- CAMTA1 (calmodulin binding transcription activator 1)
- UBA6 (ubiquitin like modifier activating enzyme 6)
- KDM6A (lysine demethylase 6A)
- USP9X (ubiquitin specific peptidase 9 X-linked)
- ROBO1 (roundabout guidance receptor 1)
- ACSL3 (acyl-CoA synthetase long chain family member 3)
- ZFC3H1 (zinc finger C3H1-type containing)
- HOOK2 (hook microtubule tethering protein 2)
- YTHDC1 (YTH N6-methyladenosine RNA binding protein C1)
- ARRDC3 (arrestin domain containing 3)
- NGLY1 (N-glycanase 1)
- FAM13A (family with sequence similarity 13 member A)
- ARID4B (AT-rich interaction domain 4B)
- PRRC2C (proline rich coiled-coil 2C)
- DSCAM (DS cell adhesion molecule)
- ARL5B (ARF like GTPase 5B)
- CCNL1 (cyclin L1)
- GSK3B (glycogen synthase kinase 3 beta)
- STRN3 (striatin 3)
- SLMAP (sarcolemma associated protein)
- SRP54 (signal recognition particle 54)
- KDM3A (lysine demethylase 3A)
- RASA2 (RAS p21 protein activator 2)
- SLC35F5 (solute carrier family 35 member F5)
- WASF2 (WASP family member 2)
- RPS6KA3 (ribosomal protein S6 kinase A3)
- INSIG2 (insulin induced gene 2)
- VEZT (vezatin, adherens junctions transmembrane protein)
- NPC1 (NPC intracellular cholesterol transporter 1)
- BRWD1 (bromodomain and WD repeat domain containing 1)
- CYLD (CYLD lysine 63 deubiquitinase)
- USP47 (ubiquitin specific peptidase 47)
- USP34 (ubiquitin specific peptidase 34)
- RLIM (ring finger protein, LIM domain interacting)
- CYP24A1 (cytochrome P450 family 24 subfamily A member 1)
- UVRAG (UV radiation resistance associated)
- GPCPD1 (glycerophosphocholine phosphodiesterase 1)
- MED13L (mediator complex subunit 13L)
- HELZ (helicase with zinc finger)
- WDR26 (WD repeat domain 26)
- PPTC7 (protein phosphatase targeting COQ7)
- CPE (carboxypeptidase E)
- UBR5 (ubiquitin protein ligase E3 component n-recognin 5)
- USP3 (ubiquitin specific peptidase 3)
- MINDY2 (MINDY lysine 48 deubiquitinase 2)
- KMT5B (lysine methyltransferase 5B)
- TENT2 (terminal nucleotidyltransferase 2)
- RNMT (RNA guanine-7 methyltransferase)
- TFG (trafficking from ER to golgi regulator)
- ELL2 (elongation factor for RNA polymerase II 2)
- ATAD2B (ATPase family AAA domain containing 2B)
- AFF1 (ALF transcription elongation factor 1)
- PPFIA1 (PPFI scaffold protein A1)
- EGLN3 (egl-9 family hypoxia inducible factor 3)
- DTNA (dystrobrevin alpha)
- SUCO (SUN domain containing ossification factor)
- RUNX1 (RUNX family transcription factor 1)
- RNF19A (ring finger protein 19A, RBR E3 ubiquitin protein ligase)
- NCKAP1 (NCK associated protein 1)
- OGA (O-GlcNAcase)
- ARHGEF12 (Rho guanine nucleotide exchange factor 12)
- SOS2 (SOS Ras/Rho guanine nucleotide exchange factor 2)
- RBM39 (RNA binding motif protein 39)
- ATP2B1 (ATPase plasma membrane Ca2+ transporting 1)
- TENT5A (terminal nucleotidyltransferase 5A)
- SMG1 (SMG1 nonsense mediated mRNA decay associated PI3K related kinase)
- ZC3H11A (zinc finger CCCH-type containing 11A)
- NUP58 (nucleoporin 58)
- COPA (coat protein complex I subunit alpha)
- PTPN12 (protein tyrosine phosphatase non-receptor type 12)
- WDR45B (WD repeat domain 45B)
- ARFGEF2 (ARF guanine nucleotide exchange factor 2)
- ARL8B (ARF like GTPase 8B)

Decreased expression (100):
EGFR, GAPDH, ASPH, THSD4, TMSB10, HSP90B1, CAV1, HSP90AA1, ACTG1, CEACAM6, PTPRM, LDHA, ENO1, S100A10, KRT18, CEACAM5, PDE4D, CXCL8, GRAMD1B, LOC112694756, IGFBP5, MYOF, PTMA, TPT1, AHNAK,
PKM, SCEL, KRT7, ANXA2, RPLP1, CST3, AGAP1, EGR1, CCND1, LMO7, FTL, RPS8, RPS6, KCNMA1, RPL35A, PITPNC1, INTS6, RNF213, ANKRD12, SEC61G, CUX1, RPS24, CD55, LPP, PHLDB2,
RPL37A, IGFBP3, RPS3, VCL, TPM4, PRKCA, HSPA5, HSP90AB1, IMMP2L, RPL34, DSPP, RPL31, ZSWIM6, RIMS2, RPS12, SHANK2, CAV2, KRT19, NHS, MYO1E, ZMYND8, RPS27A, DOCK5, KRT8, AKAP12,
ATP1B1, ARIH1, CALM1, EFNA5, MORF4L2, FNDC3B, RPL19, IFI6, MAML3, YWHAZ, GNAS, S100A11, BPTF, RPS25, TANC2, NTSR1, PATJ, RABGAP1L, HSPD1, ABL2, CMIP, SLC35F3, EMP1, HDLBP, FTH1

Set: Valdecoxib_NCI-H1573
Valdecoxib perturbation in NCI-H1573 cell line (Tahoe Therapeutics)
